LJP006 BT20 24H-XMD-1150-0.37
Homo sapiens, Enrichr library LINCS L1000 Chem Pert

Set type: genes differentially expressed after treatment with a drug or compound
Resource: https://clue.io/

Up-regulated or higher (54):
AGT, ANKRD10, BPHL, BTG1, C4BPA, C5, CADM1, CALM1, CD40, CLU, COL4A5, CPA3, CXCL13, DARS1, DDX3Y, DNAJC15, DOCK4, EFNB2, EGR1, EPAS1, EPHB2, FAM107A, FGA, FGB, FGG,
FYN, GPR137B, GRHPR, H1-2, H2BC12, H2BC12L, H2BC5, HP, IFI27, KLHL21, LAMP3, MAF, MT1E, MT1F, MT1H, MTSS1, NR4A3, PID1, PPP3CA, PRAF2, SARAF, SELENOP, SERPINB9, SLC25A4, SLC39A8,
SRGN, TGM2, THBD, TUBB2A

Down-regulated or lower (50):
ABCC3 AKR1C3 AMIGO2 ANPEP BHLHE41 CHST2 CRYBG1 CTSE DHRS2 EGFR EIF4B ELOVL6 FABP7 FAM30A FXYD5 GABRP HMOX1 HOPX HPGD HSD17B2 IFRD2 INPP4B LGALS3BP LTF MYBPC1
NRIP1 PLAAT4 PLBD1 PROM1 RASA1 RPS11 S100A12 S100A9 SEMA3C SERPINE1 SFRP1 SOX4 SPP1 THBS2 TIMM9 TM4SF1 TNFAIP2 TNFAIP6 TPBG TXNIP UTP14A VCAN VIM ZMYND8 ZNF512B
